A549 SRT2104 10UM 24H
Homo sapiens, Enrichr library Sciplex Drug Perturbation Signatures 2025

Set type: genes differentially expressed after treatment with a drug or compound
Resource: https://jaspar.elixir.no/

Up-regulated or higher (499):
AATF, ABCC2, ABL1, ACAA2, ACLY, ACOT7, ACSL3, ACTN4, ADAM32, ADAM9, ADCY8, ADD1, ADNP, ADPGK, AGAP1, AGR2, AHCTF1, AHI1, AHNAK2, AKR1B10, AKR1C2, AKR1C3, ALDH1A1, ALDH3A1, ALDH3B1,
ANAPC16, ANKLE2, ANKRD11, ANKRD26, ANKS1B, ANLN, ANO6, ANP32B, ANXA1, ANXA11, ANXA2, ANXA7, AOPEP, AP2A1, AP2B1, AP2M1, AP2S1, AREG, ARHGAP11B, ARHGAP18, ARHGAP21, ARHGAP24, ARL4C, ARL5A, ARMCX5-GPRASP2,
ASF1B, ASPH, ASPM, ATAD2B, ATE1, ATG101, ATG12, ATG7, ATP1B1, ATP2B1, BASP1, BCL2L1, BFAR, BHLHE40, BICD1, BIN3, BMPR2, BOP1, C2CD3, CALM1, CALM2, CANX, CAPNS1, CAPZB, CAVIN1,
CBX5, CCDC14, CCDC88A, CCNT1, CCT3, CD320, CDC27, CDC37, CDC42BPA, CDH2, CDK5RAP2, CELF1, CENPE, CENPP, CEP128, CEP135, CEP97, CHCHD10, CHD3, CHD4, CHD8, CLASRP, CLIP1, CLU, CMSS1,
CMTM8, CNNM4, CNOT2, CREM, CSNK2A2, CST1, CSTF1, CUL1, CYB5B, CYP1B1, CYP24A1, DCAF1, DCUN1D4, DDX52, DENND4C, DGLUCY, DHDDS, DHX15, DHX34, DIPK1A, DLGAP3, DPP9, DPY19L1, DSTN, DTD1,
DUSP4, DUSP5, EBF1, ECHS1, EEIG1, EFTUD2, EGLN1, EIF3A, EIF5AL1, ELAVL1, ELMO1, EMP2, ENAH, ENO1, ENTPD5, EP300, EPHX1, ERC2, ERGIC1, ERRFI1, ESCO1, ESF1, EXOC6B, EXOSC1, EXOSC5,
EYA4, FADS2, FAF1, FAM193A, FANCM, FBN2, FBXL18, FBXO17, FER, FLNA, FMNL2, FOXM1, FRK, FRYL, FXYD5, G3BP2, GABRB3, GAPDH, GCLC, GCLM, GCNT2, GFOD1, GIGYF2, GINS1, GLG1,
GLO1, GMDS, GNB1, GNPDA1, GPC6, GPRC5A, GPRIN3, GPX2, GRB14, GSR, GTF2A1, H1-3, HACD3, HDAC3, HECTD4, HIF1A, HMOX2, HNRNPA2B1, HNRNPU, HSP90AA1, HSPBP1, HSPD1, HSPH1, HUWE1, ICA1L,
ICE1, IFRD1, IFT54, IGF2BP3, IGFBP4, IGFBP6, IKBIP, IL18, ILF3, INO80D, IPO9, IRS2, ITGB5, JUP, KAT6A, KCTD1, KIAA0319L, KIF18A, KIF23, KIF2A, KIF4A, KMT2B, KPNB1, KRT18, KRT19,
KRT8, KRT81, LAMA4, LASP1, LDLRAD3, LIN52, LIN54, LITAF, LMCD1, LOC112694756, LPP, LRP10, LYN, MACF1, MAGI3, MAML3, MAP1B, MAP3K10, MAP3K8, MARCHF7, MARK2, MCM5, MED13L, MEGF8, MEIS2,
MELK, MGA, MGAT5, MGME1, MGST1, MLEC, MMS22L, MRPL16, MRPL20, MRPL30, MSI2, MTHFD1, MTPN, MUSK, MYH9, MYO1E, MYOF, MZT2B, NAA35, NADK, NAE1, NAT8, NBAS, NBEAL1, NCAPD2,
NCAPG2, NCKAP1, NEDD8, NEDD9, NF1, NQO1, NRCAM, NRIP1, NRM, NRP1, NSD1, NSD2, NT5C2, NUAK2, NUFIP2, NUP214, NUP85, NXPE3, OGA, OPA3, OXA1L, PA2G4, PACS1, PAICS, PAIP2,
PALS1, PARN, PBRM1, PCSK6, PDE4B, PDXK, PDZD8, PER2, PFN1, PGAP2, PGM1, PGP, PGRMC2, PHACTR4, PHC3, PHF20, PHIP, PHKB, PHTF2, PIGX, PKM, PLCE1, PLCXD3, PLD5, PLEKHA1,
PLEKHH2, PLIN4, PLS1, PMEPA1, POLK, POLR2L, POM121C, POTEF, PPIB, PPIG, PPM1H, PPP2CB, PPP2R2A, PPP2R5C, PRC1, PRDX1, PRKAR2A, PRKCE, PRKDC, PRPF8, PRRC2B, PSMD14, PSME3IP1, PTBP2, PTGR1,
PTGS2, PTMS, PTP4A1, PTRH2, PYGB, RAB11FIP1, RAD21, RARB, RBBP8, RBL1, RECQL, RELL1, REST, RFX7, RNF38, RPL18, RPL31, RPL34, RPL35, RPL37A, RPS12, RPS27A, RPS3, RPS4X, RPS6KA6,
RRP1B, RSRC1, RTN3, S100A10, S100A11, S100A4, S100A6, SAMD1, SBF2, SCAF11, SCARA5, SCD, SDCCAG8, SEC11A, SEC62, SEMA3C, SEPTIN9, SETX, SH2D4A, SHOC2, SKP1, SLC12A2, SLC1A5, SLC25A2, SLC2A1,
SLC3A2, SLC7A5, SLF1, SLX4IP, SMARCA5, SMARCC2, SMC4, SMG9, SNF8, SNX6, SON, SORT1, SOS2, SPPL2A, SRP14, SRPK2, SSBP3, STAG2, STIM1, STK4, STRBP, STRN3, STT3B, SUN2, SUZ12,
SYCP2, SYNCRIP, SYT1, TACC1, TAF1, TAF1B, TAGLN2, TAOK1, TBC1D9, TCF7L1, TDRD3, TEAD1, TEAD2, TENT4A, TFCP2, TGFB1, TGIF1, TGOLN2, THRB, TK1, TKT, TMCO1, TMEM135, TMEM51, TMPO,
TMTC2, TNFRSF1A, TNKS, TNRC6A, TNS3, TOP2A, TPD52L1, TPM4, TPX2, TRIM16, TRIM33, TRIP12, TRNP1, TSPAN15, TSR1, TTLL10, UACA, UBA1, UBAP2, UBB, UBE2D2, UBL4A, UBN1, UBR4, UGDH,
UGGT2, UPF3B, USP48, USP9X, UVRAG, VAC14, VASP, VEZT, VPS37A, WASF2, WNK1, WWTR1, XBP1, XPR1, XRCC5, XRN1, YWHAB, ZBED5, ZC3H3, ZCCHC8, ZFP36L2, ZNF274, ZNF618, ZNF638

Down-regulated or lower (500):
ABCC3, ABHD2, ABTB3, ACACA, ACBD6, ACTN1, ADGRE5, AGO2, AHCYL2, AKAP10, AKAP12, AKAP13, AKT3, ALCAM, AMMECR1, ANAPC5, ANK3, ANKRD28, ANKRD44, ANKRD52, ANTXR1, AP1S3, AP2A2, AP3B1, ARB2A,
ARHGAP17, ARHGAP26, ARHGAP5, ARHGEF28, ARID1A, ARID1B, ARID2, ARID4B, ARPC2, ASAP1, ASAP2, ASH1L, ATF7IP, ATF7IP2, ATIC, ATP2A2, ATRN, ATRX, ATXN1, ATXN2, ATXN3, AUTS2, AVL9, AXL, BAIAP2L1,
BAZ1A, BAZ1B, BCAS3, BCLAF1, BICC1, BICDL1, BIRC6, BMERB1, BPTF, BRAF, BRD1, BTBD1, BTBD9, CA12, CACNA1D, CADM1, CBFA2T2, CCDC57, CCNC, CCND1, CD44, CD46, CDK13, CDK17, CDR2,
CEACAM6, CENPF, CEP192, CFDP1, CLDN2, CLMN, CMIP, CNTN1, CNTNAP3B, COBL, COL27A1, COL4A3, CP, CPLANE1, CPLX2, CREB3L2, CRIM1, CSE1L, CTNNA1, CTSL, CTTN, CUL3, CUX1, CYFIP1, CYRIB,
DAPK1, DCAF7, DCTN5, DENND1A, DENND4A, DENND5A, DGKD, DHTKD1, DIAPH2, DIP2B, DLG5, DNAAF9, DNAH14, DNM1, DNM2, DOCK1, DOCK10, DPYD, DSCAM, DST, DUSP16, DYM, ECE1, EEF1A1, EEF2,
EGFR, EHBP1, EPS8, ERBB3, ESYT2, EXOC6, EXT1, EXT2, EYA3, FA2H, FAF2, FAM107B, FAM168A, FAM20B, FARS2, FASN, FBXL20, FBXO16, FCGBP, FGD6, FGFR1, FHIT, FILIP1, FKBP10, FN1,
FOSL1, FOXK1, FOXK2, FOXP1, FRMD5, FZR1, GALNT15, GGA2, GLIS3, GMPS, GNAQ, GNB5, GOLGB1, GOLM1, GPCPD1, GRAMD1A, GRB2, GSPT1, GTF2IRD1, HDAC4, HERC2, HKDC1, HM13, HMGA1, HNF1B,
HNRNPH1, HNRNPR, HP1BP3, HSP90B1, HSPA5, IGF1R, IGF2BP1, IGF2BP2, IGFBP3, IMMP2L, INTS1, INTS10, IPO11, IPO7, IST1, ITGA3, JMJD1C, JPT1, KANSL1, KDELR1, KDM2B, KHDRBS1, KIAA1958, KIF13A, KIFC3,
KLHL23, KMT2E, KRT7, KSR1, KTN1, KYNU, LAMB1, LARP1, LDLR, LETMD1, LGALS3BP, LGR4, LIMCH1, LLGL2, LMAN1, LNPEP, LPAR1, LRMDA, LRP5, LTBP1, LYPLA1, MAGI2, MAGT1, MAP2K4, MAP3K14,
MAP3K5, MAP4, MAP4K3, MDM2, MECP2, MEGF9, MEIS3, MIER1, MKLN1, MLPH, MON2, MORC4, MPRIP, MSN, MTA3, MTHFD1L, MUC5AC, MUC5B, MYH10, MYO10, MYO18A, MYO1D, MYO5A, MYO9B, N4BP2L2,
NAA25, NASP, NCKAP5, NCOA3, NCOA7, NCOR1, NCOR2, NDC1, NDUFAB1, NEBL, NEO1, NFATC3, NFIB, NFX1, NLGN4Y, NPLOC4, NR2C1, NRAS, NRG1, NUCB1, NUMB, OFD1, OSBPL10, OSBPL9, OTUD4,
OXSR1, PABPC1, PAN3, PANK2, PAPPA, PAPSS2, PARD3, PAWR, PCBP2, PCDH9, PDE10A, PDE1C, PDE3A, PDE4D, PDE7A, PDE7B, PDE8B, PDLIM5, PDS5A, PHF21A, PIAS1, PIK3CB, PILRB, PIP5K1A, PITPNC1,
PLA2G4A, PLCB4, PLEC, PLEKHA5, PLEKHM2, PLPP1, PMS1, POM121, PPFIA1, PPP1R12A, PPP1R21, PPP1R9A, PPP4R2, PPP6R3, PRKAA2, PRKCA, PRKD2, PROC, PRRC2C, PSD3, PSEN1, PSMD12, PTER, PTGES2, PTK2,
PTPN12, PTPN4, PTPRF, PTPRG, PTPRK, PTPRS, PYGL, RAB1A, RBFOX3, RBM39, RDH11, RDX, RHPN2, RNF145, RNF19A, RNF213, RORA, RPL15, RPL19, RPL23, RPL28, RPL32, RPL5, RPL8, RPN2,
RPS11, RPS16, RPS19, RPS2, RPS23, RPS6, RPS6KB1, RREB1, RTN4, RUFY1, RXRA, SCAPER, SCMH1, SEC24A, SEC24D, SEMA4D, SEPTIN7, SERPINA2, SETD2, SETD3, SETD5, SH3KBP1, SH3PXD2B, SHANK2, SHC1,
SIK3, SKIL, SLC23A1, SLC25A21, SLC25A43, SLC2A13, SLC33A1, SLC35F3, SLC35F5, SLC38A1, SLC39A11, SLC4A4, SLC7A11, SMAD2, SMAD3, SMC1A, SMURF1, SNAP25, SND1, SPAG9, SPC25, SQSTM1, SRBD1, SRSF4, SRSF7,
SSH1, SSR1, SSR2, ST3GAL1, ST6GAL2, STAT3, STAU1, STK38, STX8, SUMF1, SUPT16H, SUPT6H, SYNE2, SYNRG, TASOR2, TATDN1, TBC1D8, TBCA, TCAF1, TCERG1, TCF7L2, TCP11L1, TET3, TFDP2, TFPI,
TGFBI, THADA, THSD4, THSD7A, TIMELESS, TIMP2, TM9SF3, TMC5, TMED10, TMEM117, TMEM131, TMEM248, TMEM41B, TMOD3, TNPO1, TNRC18, TOP3A, TPD52, TPT1, TRAM1, TRAPPC9, TRIO, TRIP4, TRUB2, TSPAN14,
TTC1, TTC19, TTC28, TTC6, TUG1, TUT4, TXNRD1, UBA2, UBC, UBE2B, UBE2E2, UBE2G1, UBE2R2, UBE3C, UBE4A, UBTF, UQCRC2, URI1, USP13, USP3, USP34, USP36, USP54, UTRN, VCAN,
VPS13B, VPS13C, VPS53, VPS72, WDFY1, WDPCP, WDR44, WNT7B, WSB1, WWC1, YAP1, YIPF4, ZBTB20, ZCCHC7, ZFAND3, ZFYVE9, ZMYM2, ZMYM4, ZMYND11, ZNF207, ZNF254, ZNF367, ZNF644, ZNF704, ZNF827
